Ptpn2 KD mouse GSE53388 sample 2424
Mus musculus, Enrichr library Gene Perturbations from GEO

Study: GSE53388
Set type: genes differentially expressed after knockdown, knockout, mutation or overexpression of the named gene
Resource: http://www.ncbi.nlm.nih.gov/geo/

Up-regulated or higher (250):
Zfp748, Rab13, Ifitm6, Ube2l6, C430002N11Rik, GM19614, Phf11d, Enkur, C78115, Alpk2, Pmp22, Tspan6, Znfx1, Usp53, Nxt2, Trgv3, Rec114, B830008J18RIK, Pla2g7, Nlrx1, Ndrg2, Dnase1l3, Gm15706, Zfp935, Art2b,
Mul1, Saa3, Ubtd2, Eif2s3y, Gm19313, Supt4a, Krt10, Klra2, Nos1, BC147527, Mx2, Hemgn, Miso1, Morn4, Tnfrsf23, Vgll3, Tlr7, Rab38, Ly96, Tmem51, Atp6v0e2, C1rb, Alg13, Gm527, Zfp58,
Ly6i, Stat2, Csrp1, D5Ertd121e, Uty, Ggcx, Lpar3, Gng3, B3gnt9, Sult2b1, Uchl1, Dynlt5, 9130004J05Rik, Nipal1, Zfp146, Gzmk, Selenom, D430033H22Rik, Fgl2, Ifi44, Iigp1, Klra17, Arhgef37, Timp1, Ddx3y,
Zfp758, B4galnt4, Angptl4, Gm20735, Gm5547, Fam20a, Htr2b, Lypd6b, Zfta, Cptp, Arf2, Zfp119a, Cited1, Ctxn1, Tyr, Serac1, Sord, Serpinh1, Tasl2, Lysmd1, Gpr35, D2Ertd173e, Apol9b, AI451250, AI426330,
Ptprv, BC028528, E230008J23Rik, Clec7a, AI043046, Klra8, Polr3gl, Dnajc12, Ovol2, Ctse, Il33, Galnt9, Adamts1, LOC102634580, Glrx, Abtb1, Depdc7, Inpp5a, Orly, Kbtbd7, Npdc1, Il18bp, Atp10d, Dcun1d4, Gm19929,
Gbp2, Gm9779, Trim66, Ptpn3, Olr1, Abcc4, Gstk1, Casp12, Lair1, E2f7, Armcx6, Prss2, Batf2, Milr1, Ppargc1a, Arfgef3, Gpr155, Rhox5, Zfp959, Cxcl9, Rpl13a, A430028G04Rik, Klra18, Procr, Zkscan5,
Gstm2, Prph, Prss30, Ephb6, Gbp2b, Gm17586, Serpinb1a, Cyp4v3, 5830468F06Rik, Pls1, Homer1, C030009O12Rik, C4b, Rasl12, Bex1, Jazf1, Gm2590, Pira1, Vav3, E430022K19Rik, Mab21l2, Cradd, Gzmm, C3, Dnai1,
D230038C21, Smim48, Gdf9, Fcgr4, Ralgapa2, Tnfrsf13b, Ttc16, Suox, Bco1, LOC100505067, Irak2, Dpy19l3, Sertad3, Fbxo32, Atp6v0d2, Klrc3, Stk32c, A130094D17Rik, 2810021J22Rik, Kcnj8, Defa3, Frat1, Slc17a6, Dmap1, Aif1,
Kdm5d, Tifa, 4933407O12Rik, C030026M15Rik, Ccr2, Gpr143, Mob2, Haghl, Hlx, Sh3yl1, Slamf8, Arxes2, C76554, Cd86, Pcolce, A130009E19Rik, Phldb2, Acad11, Gm20747, B230117O15Rik, Gm19723, Gm20274, Il20rb, SIGLEC5, Zfp39,
Zfp982, Ppp2r3a, St7, Plekho1, Cpm, Cpped1, Bst1, Pex12, Apol6, 2810408I11Rik, MGC7817, Cmpk2, Syn1, Grk5, Cdh17, Esm1, Camk2b, Zfyve9, A930035D04Rik, Il18, Eno2, Trgv4, Chsy3, Lipo1, Insm1

Down-regulated or lower (350):
1500002K03Rik, 1600022D10Rik, 1700003G18Rik, 1700003I16Rik, 1700010N08Rik, 1700019M22Rik, 1700025K04Rik, 1700040G22Rik, 1700049E17Rik2, 1700066C05Rik, 1700091H14Rik, 1700097M23Rik, 1700128F08Rik, 2600014E21Rik, 2610312I10Rik, 2610317O13Rik, 2700008E08Rik, 2700078F05Rik, 2700079J08Rik, 2900092N22Rik, 3010001F23Rik, 3110005L24Rik, 3110009F21Rik, 3930402G23Rik, 4833423F13Rik,
4833444G19Rik, 4921508M14Rik, 4921517D16Rik, 4921522E08Rik, 4921522P10Rik, 4921527H02Rik, 4922502B01Rik, 4930413F20Rik, 4930422I22Rik, 4930442G10Rik, 4930542D17Rik, 4930549O18Rik, 4930555F03Rik, 4930573O21Rik, 4930589P08Rik, 4931408D14Rik, 4933405D12Rik, 4933411B09Rik, 4933433M23Rik, 4933434C23Rik, 4933438K21Rik, 5031426D15Rik, 5330439K02Rik, 5730407I07Rik, 5730419F03Rik,
5730510P18Rik, 5830426K05Rik, 5830477G23Rik, 5930427L02Rik, 6030407O03Rik, 6330549D23Rik, 6430598H11Rik, 6720475J19Rik, 9130414P19Rik, 9230110F11Rik, 9330159M07Rik, 9430053O09Rik, 9430081I23Rik, 9530034D02Rik, 9530057J20Rik, 9630002A11Rik, 9630050E16Rik, 9830004L10Rik, A230056J06Rik, A230058F20Rik, A230065C20Rik, A630039O03Rik, A730062M13Rik, A830010M09Rik, A930011G23Rik,
AA407107, AA517858, AA763521, Aass, Adamts19, Adamtsl2, AI132709, AI662245, Aknad1, AL023051, Alyreffm10, Ano4, Apol11b, AU014876, AU021889, AU022229, AU022332, AU022479, Aurkc, AY036118, AY702103, B130021B11Rik, B430316J06Rik, B430319H21Rik, B830004H01Rik,
Barhl2, BC001981, BC040756, BC080696, Bend7, Bex4, Bhmt, Btbd35f5, C030014A21Rik, C530045E16Rik, C6, C76472, C77058, C77068, C77370, C77815, C77905, C78760, C79240, C79246, C79685, C79743, C80060, C80143, C80171,
C80993, C85163, C85351, C86400, C87414, Ca3, Catspere2, Ccdc169, Ccdc177, Ccdc184, Ccr6, Cd200, Cd244a, Cd83, Celf5, Cfap161, Chit1, CML3, Cntnap2, Colq, Cped1, Cplx3, Creb5, Csf2, Cstdc1,
Cylc1, Cyp26a1, Cyp2c65, Cyp3a16, D10Ertd43e, D11Ertd506e, D15Ertd154e, D15Ertd50e, D3Ertd108e, D3Ertd162e, D3Ertd547e, D430040D24Rik, D4Ertd571e, D530014G21Rik, D7Ertd495e, D7Ertd59e, D8Ertd28e, D8Ertd620e, D8Ertd67e, Dapl1, Dmrta1, Dzank1, E130014H10Rik, E330013P04Rik, E330037M01Rik,
Eif1ad6, Epgn, Eppk1, Erdr1x, Ereg, Fam124b, Fam216b, Fat3, Fbxo43, Fbxw14, Fgf18, Foxq1, G730007D18Rik, Gabra5, Gabrb1, Gcsh, Gipc2, GM10047, GM10114, Gm10335, Gm10375, Gm10409, Gm10482, Gm10791, GM11237,
Gm11266, Gm11783, Gm12108, Gm13238, Gm13483, Gm14226, Gm15085, Gm1549, Gm15527, Gm15663, Gm15834, Gm16405, Gm17733, Gm19600, GM19651, Gm1971, Gm19966, GM20213, Gm20555, Gm2087, Gm2192, Gm38403, Gm4354, Gm4632, Gm5083,
Gm6225, Gm6556, Gm7582, GM7844, Gpc4, Grik1, Grm5, Gzmc, Gzmd, Gzme, Gzmf, Gzmg, Hao1, Hey2, Hoxa3, Hoxc13, Hoxc8, Hoxd10, Hoxd9, Idi2, Igsf3, Il23a, Il3, Ins1, Kctd16,
Klkb1, Lad1, Lix1, Lmo3, Lmod3, LOC102633825, LOC432459, LOC552908, LOC552911, LOC624295, Ltbp1, Magea5, Mansc1, Marchf11, Mir124-2hg, Mir205, Mkx, Mreg, Mup10, Mup7, Nanog, Nckap5, Nhlh2, Nkapl, Nlrp14,
Nudt12os, Obox1, Or13c7b, Or5d18, Pakap, Pam, Pate6, Paupar, Pax1, Pdk4, Penk, Pgbd1, Pla1a, Platr22, Platr30, Plppr4, Ppp1r2-ps7, Pramel26, Pramel38, Prl2c3, Prp2, Psg28, Ptcra, Rai2, Rasl2-9,
Redrum, Rnf182, Rpl31-ps1, Rplp2, Rps6-ps4, Rtbdn, Rtkn2, Rtp3, Scart2, Semp2l2b, Slc12a3, Slc22a22, Slc22a29, Slc23a4, Sat2, Slc5a4a, Slc7a9, Snord116, Sowaha, Sox8, Speer4a2, Speer4b, Speer8-ps1, Srrm4os, St6galnac3,
St6galnac5, Svs3a, Terb2, Tfap2c, Them7, Timd7-ps, Trat1, Ugt2b36, Ugt2b37, Usp17la, Vegfd, Vmn1r14, Vmn1r51, Vmn2r1, Vmn2r49, Vmn2r84, Vwc2l, Xist, Zfhx3, Zfp352, Zfp600, Zfp640, Zic2, Zim3, Zscan4a
